Abemaciclib_SNU-423
Homo sapiens, Harmonizome dataset Tahoe Therapeutics Tahoe 100M Perturbation Atlas

Abemaciclib perturbation in SNU-423 cell line (Tahoe Therapeutics)

Set type: drug perturbation
Association: gene-drug perturbation associations by differential expression of gene following drug perturbation
Measurement: gene expression by RNA-seq

Increased expression (100):
KCNMA1 TRIO IGFN1 HIVEP2 PPARD FNIP1 GBE1 NEDD4L ABL2 HDAC9 HSP90B1 INTS6 ADAMTS14 HSPA5 ZSWIM6 HERC4 RHOBTB3 NAV2 APP PPP1R15A FRMPD4 UBA6 EEF1A1 BACE2 TBC1D19
EEF2 SIPA1L1 ARFGEF3 ABTB2 PRELID2 KIAA1217 DUSP10 RABGEF1 IARS1 SPSB1 GLS2 ETS1 FMNL2 SLC39A11 RFX2 FNIP2 IER3 FOXO3 HSP90AB1 ITGA2 SMG1 SLC4A7 CEP250 JMJD1C TLE4
USP53 RND3 GPHN LRRFIP1 AP3B1 HNRNPA2B1 CHST11 RPS6KA3 RYBP GOLGA4 JARID2 RAB7A MYH9 ABTB3 TSC22D2 ERO1A ERN1 KDM4B TOP1 DAB2 ZFC3H1 RBCK1 HUWE1 BRD2 KLHL29
SPAG9 DSCAM CDK17 FRMD5 VCAN ARHGAP35 CANX ZFYVE16 MMAB SRP54 LHFPL2 FUS RCOR1 ZNF638 RASEF PGM3 VAC14 NUFIP2 SEMA3C COPA ATXN1 CLTC AEBP2 NPC1 GDF15

Decreased expression (100):
- VIM (vimentin)
- FRMD4A (FERM domain containing 4A)
- FN1 (fibronectin 1)
- SPARC (secreted protein acidic and cysteine rich)
- MARCKS (myristoylated alanine rich protein kinase C substrate)
- ZMYND8 (zinc finger MYND-type containing 8)
- TMSB10 (thymosin beta 10)
- FTH1 (ferritin heavy chain 1)
- SOD2 (superoxide dismutase 2)
- SERPINE1 (serpin family E member 1)
- EGR1 (early growth response 1)
- EDIL3 (EGF like and discoidin domains 3)
- GAPDH (glyceraldehyde-3-phosphate dehydrogenase)
- CD44 (CD44 molecule (IN blood group))
- FTL (ferritin light chain)
- VCL (vinculin)
- BICC1 (BicC family RNA binding protein 1)
- COL6A3 (collagen type VI alpha 3 chain)
- HLA-B (major histocompatibility complex, class I, B)
- IMMP2L (inner mitochondrial membrane peptidase subunit 2)
- EXT1 (exostosin glycosyltransferase 1)
- FNDC3B (fibronectin type III domain containing 3B)
- NDRG1 (N-myc downstream regulated 1)
- ENO1 (enolase 1)
- ABCA1 (ATP binding cassette subfamily A member 1)
- CTSD (cathepsin D)
- GLIS3 (GLIS family zinc finger 3)
- PNRC1 (proline rich nuclear receptor coactivator 1)
- DST (dystonin)
- TPM4 (tropomyosin 4)
- SCD (stearoyl-CoA desaturase)
- IQCJ-SCHIP1 (IQCJ-SCHIP1 readthrough)
- LDHA (lactate dehydrogenase A)
- COL1A2 (collagen type I alpha 2 chain)
- ZBTB20 (zinc finger and BTB domain containing 20)
- IFIT3 (interferon induced protein with tetratricopeptide repeats 3)
- C3 (complement C3)
- B2M (beta-2-microglobulin)
- TFPI (tissue factor pathway inhibitor)
- RTN4 (reticulon 4)
- COL1A1 (collagen type I alpha 1 chain)
- ITGB1 (integrin subunit beta 1)
- NAMPT (nicotinamide phosphoribosyltransferase)
- ZNF292 (zinc finger protein 292)
- TPT1 (tumor protein, translationally-controlled 1)
- RB1CC1 (RB1 inducible coiled-coil 1)
- TOP2A (DNA topoisomerase II alpha)
- PABPC1 (poly(A) binding protein cytoplasmic 1)
- THBS1 (thrombospondin 1)
- IGFBP3 (insulin like growth factor binding protein 3)
- IFITM3 (interferon induced transmembrane protein 3)
- ATRX (ATRX chromatin remodeler)
- TPM1 (tropomyosin 1)
- PLIN2 (perilipin 2)
- IFIT2 (interferon induced protein with tetratricopeptide repeats 2)
- KLHL24 (kelch like family member 24)
- PAPPA (pappalysin 1)
- SLC38A2 (solute carrier family 38 member 2)
- RNF213 (ring finger protein 213)
- HMGA1 (high mobility group AT-hook 1)
- GNAS (GNAS complex locus)
- ITGA3 (integrin subunit alpha 3)
- PGK1 (phosphoglycerate kinase 1)
- TANC2 (tetratricopeptide repeat, ankyrin repeat and coiled-coil containing 2)
- STAT1 (signal transducer and activator of transcription 1)
- LOX (lysyl oxidase)
- NUCKS1 (nuclear casein kinase and cyclin dependent kinase substrate 1)
- MAML2 (mastermind like transcriptional coactivator 2)
- ARID1B (AT-rich interaction domain 1B)
- RPS6 (ribosomal protein S6)
- SFRP1 (secreted frizzled related protein 1)
- ARPC2 (actin related protein 2/3 complex subunit 2)
- PHLDB2 (pleckstrin homology like domain family B member 2)
- TMSB4X (thymosin beta 4 X-linked)
- TAX1BP1 (Tax1 binding protein 1)
- PTPRK (protein tyrosine phosphatase receptor type K)
- CALD1 (caldesmon 1)
- RAD51B (RAD51 paralog B)
- CENPF (centromere protein F)
- CCNL1 (cyclin L1)
- AKAP12 (A-kinase anchoring protein 12)
- CLIC4 (CLIC family member 4)
- DIAPH2 (diaphanous related formin 2)
- POTEF (POTE ankyrin domain family member F)
- IGFBP7 (insulin like growth factor binding protein 7)
- FBXO32 (F-box protein 32)
- ZFP36L1 (ZFP36 like 1 zinc finger CCCH-type)
- PARP14 (poly(ADP-ribose) polymerase family member 14)
- ACTG1 (actin gamma 1)
- SOX5 (SRY-box transcription factor 5)
- PHF21A (PHD finger protein 21A)
- PTPN12 (protein tyrosine phosphatase non-receptor type 12)
- RAI1 (retinoic acid induced 1)
- TXNRD1 (thioredoxin reductase 1)
- TAPBP (TAP binding protein)
- UGCG (UDP-glucose ceramide glucosyltransferase)
- ICAM1 (intercellular adhesion molecule 1)
- HLA-A (major histocompatibility complex, class I, A)
- NAV1 (neuron navigator 1)
- CSDE1 (cold shock domain containing E1)
